# BRD-K00816476

Organism: Homo sapiens
Source: Harmonizome dataset LINCS L1000 CMAP Chemical Perturbation Consensus Signatures
Set type: small molecule perturbation
Association: gene-small molecule associations by differential expression of gene following small molecule perturbation
Measurement: gene expression by L1000 assay

Increased expression (200):
EPCIP, SLC1A2, RGS19, DPF3, BCS1L, SLC25A12, TREM2, IFIT5, REEP2, RPS28, TIMM10, CD33, RITA1, TEX13B, PLN, MYL9, HSPA14, GABRB1, NDUFA7, CREBZF, RFC2, CYC1, FAM90A1, PRR34, ORC3,
DNAAF5, ALPK3, TAAR3P, MGAT4A, CYBA, PRDM12, MVB12B, LOC100130331, DSCR4, ABCB7, CSF1R, TFB1M, UQCR10, ANAPC15, KCNQ3, MAPK10, MRPL40, ACTG2, CDCA3, OR7C2, TAS2R4, PLAAT2, C19orf53, NUBP2, MRPL23,
FAU, TRIM14, SPTB, MRPL57, LY86, KREMEN2, ANGPT4, IFIT1, MED18, GADD45GIP1, PDLIM4, H1-3, MRPL39, LGALS1, PSMA7, CDK6, PDSS1, HOXA6, MYL1, TXN2, MDM4, PYCARD, GGT5, IFT88, NPAP1,
GART, SLC2A4RG, RB1, MAP7D3, PIN4, LYL1, CNN1, AQP4, MRPS12, GPX4, PIERCE1, POLR2L, MYO15A, HMBS, ACP6, CD101, MIS18A, APOC2, ZNF93, SNTA1, EFR3A, ACOX2, OSM, TCP10L, OLA1,
USP18, EMC9, MPV17, DSCC1, CA5A, ENDOD1, DRC4, TYROBP, SNRNP25, NEUROD6, EXOSC5, MAIP1, UGT2B28, COQ6, OAS1, EFEMP2, HMGB1, ARMCX4, RABEPK, MED9, ACTR5, FLNC, VAMP5, HCRT, LINC01587,
FRMD1, CTSS, WWC1, IFIT2, ADAMTS13, RRP9, SOSTDC1, LMO2, HHEX, LMOD1, SCIN, NELFCD, POU3F2, HS1BP3, AIF1, KCNJ16, GNB2, MYOG, UBAC1, DES, NUDT18, LINC00339, TG, SASH3, SSX2IP,
GID8, UQCC1, SNRPF, KIR3DL3, HOXA4, TFDP1, TEX13A, S100B, PARP4, APEX1, AGPAT3, PSRC1, SLC22A14, MT3, ZNF335, RNF115, PCNT, CSTF2, BLM, CRYGA, IFIH1, PMP2, ANP32A, DBP, MRGBP,
CA7, POLE3, MRAS, ACSBG1, SCNM1, ATP8B4, ARHGDIB, HES2, C11orf21, GNAO1, NALF1, C8orf33, OSGEPL1, BCO1, ADRA2B, SPIN2A, MRPS11, PGM5, SURF2, DDX31, CRCP, CFAP74, FNTB, APOC1, LAPTM5

Decreased expression (193):
RBM6, CLASRP, RBM5, CTCF, VCPKMT, XBP1, CDK5RAP3, BAZ2B, TMEM39A, GOLGA3, RRBP1, HSP90B1, ARL4A, ABCA5, CAMTA2, IRF4, INHBE, CLCC1, CTC1, SEMA3C, ZNF266, TRIB1, ZNF768, RASAL2, OS9,
EIF4A2, ARHGEF2, PCYT1B, AACS, ACBD3, MARK3, THAP9-AS1, SPCS3, SOS2, ZNF83, HNRNPH3, HECA, SAGE1, C2orf42, NCBP3, MMP19, SP2, LUC7L, MAP3K4, GOLGB1, GNPDA1, IFRD1, BRD1, MAP9, HSD17B4,
GABBR1, MEST, SEC31A, PRKD1, FNBP4, TMEM97, HNRNPDL, EFCAB14, RGS7, TOB2, SLC19A2, MCL1, SECISBP2L, IVNS1ABP, SEL1L, ZNF329, TSC22D3, CBS, BTN3A2, ARFIP1, ARIH1, VGLL3, RBM10, KIAA0232, BTN3A3,
PSAT1, LARP6, IBTK, ANK3, FOLH1B, TAB2, FBXL5, SUCO, ALG13, C14orf93, MAGEA11, GTPBP2, SEC24A, KDM7A, HMGCL, KAT6A, SRRM2, AARS1, TCP11L1, ZC3H11A, YTHDC1, ZNF84, ZDHHC17, DENND4B, CLDN14,
HMGN4, MANF, UGDH, CDK5R1, NRBF2, CBR4, STK38, VPS39, TP53BP1, BLTP1, STXBP5L, EML2, ZRSR2, UPF3B, UGT8, RETREG3, ASCC3, KLK11, HIVEP1, NMT1, IL6, ZNF165, B4GALT4, E2F3, PIM1,
ZNF813, FIP1L1, NOAZFP, TXLNA, SECISBP2, SLC20A1, SPG11, HNRNPA2B1, NID1, GARS1, DDIT4, WAPL, ZNF419, SLC33A1, ABCF1, MID1IP1, TMX4, DAPP1, NUP50, ATMIN, GDAP2, DGKA, ERCC5, SEC24D, LAPTM4A,
CBLB, TRPS1, SND1, RAB2A, NADK, EFNB3, SOCS3, MAGEC1, PELI1, SUPT7L, SUSD6, PRPF3, HSPA5, SRSF4, LRP12, SLTM, YIPF3, ABCC10, KLC1, PIM2, HOXD3, PDGFRA, ULK1, CKAP4, BTN2A1,
SMIM14, JUND, LIF, GREB1, FRAT1, PER2, SERINC5, ACSL1, CLCN3, TSPAN13, SIRT1, ARID5B, RBM4, TRIM26, RBPJ, MCM2, OLFML3, KMT5B
